Tnfaip6 KO mouse GSE17160 sample 1685
Mus musculus, Enrichr library Gene Perturbations from GEO

Study: GSE17160
Set type: genes differentially expressed after knockdown, knockout, mutation or overexpression of the named gene
Resource: http://www.ncbi.nlm.nih.gov/geo/

Up-regulated or higher (271):
2810433D01Rik, 3110039M20Rik, 3830403N18Rik, 4930447F24Rik, Abhd11os, Ackr3, Adgrg2, Adh1, Adhfe1, Adss1, Agt, Agtr2, AI956758, Aldh1a1, Aldh1a7, Aldh3a1, Aldh6a1, Amhr2, Angptl7, Apoe, Ar, Armh4, Bnc1, B230114P17Rik, B3galnt1,
Baiap2l1, Barx1, BC035044, Bdh2, Bend5, Bmp5, C1ra, C1rb, C1s1, C2, C4b, C4bp, Ca11, Camp, Capn6, Ccl27b, Ccnb1ip1, Cdc42bpg, Cdkn1c, Cdo1, Celf5, Cfh, Ch25h, Chdh, Chi3l1,
Chrdl1, Chst5, Cilp, Cited2, Cldn2, Clec11a, Clec3b, Clmp, Clu, Cnksr1, Cnmd, Cobll1, Col11a1, Colec12, Comp, Cox6b2, Coxfa4l2, Cpxm1, Crispld1, Crygs, Cxcl2, Cxcl3, Cybrd1, Ahrr, Cyp26b1,
Cyp2f2, Dbp, Dhtkd1, Dkk2, Dleu2, Dnah7b, Dpp4, Dpt, DXErtd242e, Dzank1, Ecrg4, Eeig1, Efemp1, Egfl6, Ehd3, Enpep, Enpp1, Ephb6, Eps8l2, Ereg, F13a1, Fam124a, Fam241b, Fbln7, Fbxo2,
Fgfr2, Fggy, Fhit, Fmod, Foxc1, Foxd1, Foxg1, Foxred2, Fxyd1, G0s2, Gc, Gcnt1, Gdf5, Gpm6b, Gprasp2, Gprin2, Gstt1, H19, Hdac11, Higd1c, Hnf1b, Hoxc10, Hoxc8, Hp, Hpgd,
Hsd11b2, Hspb2, Htra4, Ifit2, Ifitm1, Igfbp2, Igfbp3, Igsf5, Il13ra2, Il18, Inmt, Irx5, Islr, Ism1, Itgbl1, Itih2, Itih5, Itm2a, Kera, Khk, Klf15, Klhdc8a, Klhl13, L1cam, Lcn2,
Ldhb, Lhx9, Lmo4, Lmo7, Lrrn3, Lum, Mab21l1, Maf, Mafb, Mamdc2, Map3k8, Mdk, Mkx, Mme, Mmp13, Mmp3, Mn1, Morc1, Mrgprf, Nckap5, Nid2, Npr3, Nrbp2, Ntn4, Ogn,
Omd, Oplah, Mia, P4htm, Pcbd1, Pcdh9, Pcp4, Pdk4, Pdp1, Perp, Pgm5, Pierce1, Pik3ip1, Pink1, Pitx1, Plin4, Pltp, Pm20d1, Podxl2, Rbp4, Ppfibp2, Ppl, Ppp1r14a, Ppp1r3c, Prelp,
Prg4, Prkg1, Proser2, Pygl, Pygm, Rab9, Rcan2, Rdm1, Reck, Retreg1, Rgma, Rgs4, Rhpn2, Rin2, S100b, Saa1, Saa3, Scara3, Scin, Sdk1, Selenbp1, Sema3c, Sema3e, Serpina1a, Serpina3n,
Serpinb2, Sfrp2, Sgcd, Sh2d4a, Shtn1, Sim2, Slc16a2, Slc20a1, Slc24a3, Slc25a23, Slc27a3, Slc7a2, Smim1, Sned1, Sord, Sox6, Sparcl1, St8sia2, Stard10, Steap3, Steap4, Stk26, Sult1a1, Svep1, Tbx18,
Tcea3, Tent5c, Thbs4, Thsd7a, Timp3, Tmem35a, Tmt1a, Tmt1a2, Tmt1a3, Tnfrsf11b, Tox, Trabd2b, Trpm6, Tspyl4, Vat1l, Vegfd, Vit, Vnn1, Wdr35, Wif1, Wnt16

Down-regulated or lower (328):
1200016E24RIK, 2610008E11Rik, 4833403J16Rik, 4921524J17Rik, 5430421B17, 6720475J19Rik, Acp3, Adam12, Adamts9, Adcy4, Adgrf5, Adgrg1, Adgrg3, Afap1l1, AI448005, AI467606, Aldh1l2, Ankrd1, Apln, Apold1, Aqp1, Arap3, Arrb1, Aspn, Aurkb,
Bcl6b, Birc5, Bmp4, Bst2, Bub1, Ca8, Calcrl, Casp1, Ccn4, Ccna2, Ccnb1, Ccnb2, Ccne2, Cd14, Cd200, Cd34, Cd38, Cd55, Cd93, Cdca8, Cdh5, Cdk17, Cdk18, Cenpi, Cep55,
Chrna7, Chrnb1, Clca1, Clca2, Cldn5, Clec14a, Clec1a, Clec4d, Clec4e, Col18a1, Col23a1, Col4a1, Col4a2, Coxfa4l3, Cracr2b, Csf3, Csrp2, Cthrc1, Ctla2a, Ctla2b, Cttnbp2, Cyb561, Cyp51, Cyth4, D17H6S56E-5,
Dapk2, Ddx60, Depdc1a, Dhh, Dock9, Dusp4, Dusp5, E2f7, Ecscr, Ect2, Edn1, Ednrb, Egfl7, Egln3, Ehd4, Emcn, Eng, Erdr1x, Erg, Esam, Exoc3l, F11r, F2rl1, Fabp5, Fam111a,
Fam167b, Fam20a, Fblim1, Fbp1, Fbxo5, Fgd5, Filip1l, Fli1, Flt4, Fnbp1l, Foxs1, Frzb, Fxyd5, Fzd6, Gap43, Garre1, Gas2l3, Gbp7, Gimap1, Gimap4, Gimap5, Gimap6, Gimap8, Gimap9, GM3601,
Gng2, Gpr137b, Gpr84, Grap, Gvin1, Gzmd, Gzme, H2ac23, Hcls1, Hes1, Hhex, Hmgcs1, Hmgn5, Hoxd10, Hoxd3, Hoxd3os1, Hoxd8, Hoxd9, Hspa4l, Hsph1, Icam2, Idi1, Ifi27l2a, Ifi44, Il18rap,
Il2rg, Inpp5d, Iqschfp, Irf7, Isg15, Itga6, Itgb3, Itgb4, Elk3, Kctd12b, Kif26b, Klf2, Klhl4, Klhl6, Lhx6, Lhx8, Tbx1, Lmo2, LOC100504837, LOC100505088, Lpar6, Ltc4s, Lyl1, Lyn, Lyve1,
Lyz2, Mcm5, Mcpt8, Melk, Mfap3l, Mki67, Mmrn2, Mndal, Morrbid, Ms4a6d, Mthfd2, Myct1, Myo7a, Myzap, N4bp3, Ncf2, Nectin2, Nkain2, Nmb, Nop58, Nrarp, Nrep, Nrros, Ntm, Nts,
Nuf2, Oasl1, Oasl2, Palmd, Pbk, Pcdh1, Pdyn, Pecam1, Pf4, Pkdcc, Plac8, Plau, Plaur, Plk1, Plvap, Plxnd1, Prc1, Prdm8, Prkch, Prnd, Procr, Prom1, Prss16, Psat1, Pgf,
Ptprb, Raet1a, Ramp2, Ramp3, Rapgef5, Rasd1, Rasgrp3, Rasip1, Rassf9, Rflnb, Rftn1, Rnf125, Robo4, Rorb, Rsad2, S1pr1, S1pr3, Scarf1, Scd2, Scn11a, Scn5a, Sele, Selp, Septin4, Serpina3g,
Serpinb6b, Serpinb9, Serpinb9b, Serpine1, Sh2d5, Sh3bp5, Sh3tc1, Shank3, Shcbp1, She, Sigirr, Sinhcaf, Slc35f1, Slc38a4, Slc39a4, Slc6a3, Slc7a5, Slco3a1, Slco4a1, Smad1, Smoc2, Sncg, Snx24, Sox17, Sox18,
Sox7, Spata13, Sprr1a, Sqle, Sstr2, St8sia4, Stab1, Stab2, Stap2, Stard4, Stat4, Stil, Stmn2, Tal1, Tbc1d4, Tc2n, Tdg, Tek, Tfpi, Tfpi2, Tgtp1, Thsd1, Thy1, Tie1, Timeless,
Tjp2, Tk1, Tll1, Tm6sf1, Tmem47, Tmem51, Tmem88, Tmtc2, Tnc, Tnfaip8l1, Tnfrsf22, Tnfrsf23, Traf1, Trib3, Trim30d, Trp53i11, Tspan14, Tspan9, Ttc9, Tubb2a-ps2, Ube2c, Ulbp1, Unc45b, Upp1, Usp18,
Vav3, Zfand4, Zfp423
